Organism: Rattus norvegicus
Source: Enrichr library DrugMatrix
Set type: genes differentially expressed in rat or human cells and tissues after a compound
Resource: https://ntp.niehs.nih.gov/drugmatrix/

Up-regulated or higher (290):
Inmt, Mrpl32, Atp5f1c, Cox5a, Aox1, Tmem14c, Pitrm1, Psmd13, Actl6a, RGD1564906, Creld2, Sult1e1, Nqo1, Atp5f1d, Ube2b, Ran, Apcs, Rps17, Kdelr2, Memo1, Gnpnat1, Nudt7, Acaa1b, Acss2, Smim14,
Fdft1, Psma4, Psmd3, Selenof, Cdh17, Pgam1, Rpl39, Gsr, Erlin1, Glyatl2, Gstp1, Gclm, CES5, Me1, Cyb5a, Ipo7, Cyp3a18, Ppm1a, Sc5d, Rexo2, Ubqln1, Vegfa, Fetub, Hspa5, Stbd1,
Wbp2, Baat, Uox, Gadd45a, Ephx1, Smad5, Retsat, Timm21, Tmem223, Pon1, Atp6v0b, Mrpl53, Serpina3c, Acsl4, Cyp2c6, Msmo1, Idi1, Aifm1, Fmo5, Pacc1, Ranbp9, Lamtor1, Usp33, Cox7a2l, Nipsnap1,
Mrps7, Dpyd, Atp6ap2, Fgf2, Wdr12, Nop9, Cpeb4, Rpl6, Selenbp1, Azgp1, Nme1, Hspb8, Pum3, Echdc1, UGT1A6, Bnip3l, Tsku, Acaa2, Marchf6, Akr7a3, Suclg1, Lamtor2, Mrps25, Alb, Sub1,
Gsta2, Bckdhb, Gnb1, Sar1b, Ndufa3, Adi1, Pmvk, Timm8a1, Tmed9, Psmd2, Rbis, Btf3, Pgrmc1, Psmb3, Psmb7, Reep6, Atp5f1a, Manba, Degs1, Mif, Itpa, Ddc, Mtx2, Ugdh, Apoe,
Fkbp11, Cavin3, Pdia3, Nubp1, Cyp7a1, Sod2, Cyp1a2, Sod1, Usp14, Psma1, Gch1, Dusp11, Pnpt1, Hspe1, Bpnt1, Bola1, Cdv3l1, Cmbl, Fth1, Gstt3, Aldh6a1, Cand1, Acadvl, Psmd5, Ppcs,
Arg1, Tmem135, Mrps30, Dohh, Lgals8, Tubb4b, Akr1a1, Slc22a18, Napa, Apoo, Usp5, Hadhb, Srsf5, Cstb, Psmc1, Abcb11, Dram2, Manf, Prps1, Tm9sf2, Ftcd, Nifk, Swi5, Ammecr1l, Psmd12,
Pcbp1, Tst, Rab5if, Rad23b, Tmed7, Mdh2, Pisd, Akr1c14, Gc, Sdf2l1, Psmc2, Uqcrc2, Orm1, Trappc6a, Osgin1, RGD1561181, Oas1k, Mrpl16, Cct2, Decr1, Mcrip2, Upb1, Hmgn1, Med20, Pbld1,
Acox2, Ywhag, Tfrc, Srxn1, Slc22a1, Tmem205, Canx, Auh, Creg1, Hmgcs1, Ybx3, Lss, Psma5, Pabir1, Acadl, Tnfrsf1a, Apoc1, Csgalnact2, Map2k5, C1qbp, Nae1, Ugt2b15, RGD1565157, Mgst1, Slc19a2,
Cdc50a, Prph, Psma2, Cyp3a23-3a1, Txn1, Gclc, Mvk, Esd, RGD1563521, Fam98a, Ppp4r3a, Hmgcr, Arf4, Immt, Amfr, Grpel1, Dars1, Lyve1, Maob, Ahcy, Gstm1, Gsta3, Rnf139, Prdx1, Cyp2e1, Rps10,
Insig2, Abcc3, Cyp51, Hspa8, Mvd, Hadh, Chordc1, Comtd1, Uba2, Tnf, Hikeshi, Mal2, Serp1, Tmem97, Tmt1a, Hprt1, Ubl3, Kgd4, Tpt1, Grhpr, Srm, Eif2s1, Ehhadh, Rps3a, Mat1a,
Psmd6, Acox1, Ppa1, Cops4, Pnpla2, Psmd4, Psme4, Bsg, Cbs, Acsm2, Dnaja2, Prodh1, Alas1, Tpsb2

Down-regulated or lower (310):
A2m, Abcc6, Abhd2, Acadm, Acly, Acp2, Acsl1, Adh1c, Adipor2, Adora3, Adtrp, Agxt2, Aif1, Ak3, Aldh3a2, Amacr, Ang, Ankrd13c, Anpep, Apoa1, Apoa2, Apoa5, Arap1, Arhgef19, As3mt,
Atp5mc1, Atp5mc3, Atp5mf, Atp5pb, Atp5po, Avpr1a, Babam2, Banf1, Bri3, C13h1orf115, C17h6orf62-ps1, C1qa, C1qb, C1qc, C1s, C3, C4bpa, C4bpb, C9, Ca3, Calm2, Ccdc126, Ccl6, Cd302, Cd74,
Cdo1, Cfi, Cisd3, Cldn3, Clec4f, Clta, Cog2, Col4a1, Comt, Cops9, Copz1, Cox7b, Cp, Cpb2, Cpn1, Crem, Crot, Csrp1, Cth, Ctsc, Ctsh, Cxcl12, Cxcl9, Cxxc5, Cycs,
Cyp2a2, Cyp2c11, Cyp2c22, Cyp2f4, Cyp4f6, Dcxr, Depp1, Dgat2, Dio1, Dlc1, Dnajb9, Dnajc15, Dnase1l3, Dpys, Eci3, Eef1b2, Eef2, Egfr, Ei24, Enpp1, Enpp2, Etf1, Ethe1, F10, F5,
Fabp7, Fads2, Fahd2a, Fasn, Fcna, Fgb, Fgf9, Flna, G6pc1, Gabarap, Gars1, Gbe1, Gk, Gldc, Glod5, Glul, Gnmt, Gucy1b2, H1f0, Haao, Hal, Hao2, Hdip1, Herpud1, Hexa,
Hhex, Hmga2, Hp, Hrg, Hsbp1, Hsd17b6, HSD3B, Il1rap, Inhbe, Itih3, Itih4, Itm2c, Jtb, Kcna2, Kctd6, Kdelr1, Kdm5b, Khk, Pnp, Kynu, Lamp2, Lcat, Ldha, Ldhal1, Lipc,
Lman1, LOC100910973, LOC690768, Lrpprc, Macrod1, Macroh2a1, Mbl1, Mgat4b, Mpc1, Mpp1, Mrfap1, Mrpl11, Mrpl15, Mrpl27, Mrpl30, Mrps16, Mrps5, Msrb1, Mtarc1, Mtarc2, Myh9, Naxd, Naxe, Ndufa5, Ndufb10,
Ndufb5, Ndufs7, Nherf1, Nit2, Nlgn2, Nme3, Nnt, Notch2, Npc2, Nr1h4, Nrep, Nt5e, Nupr1, Oaf, Os9, Ostf1, Otc, P4hb, Pah, Papss2, Pccb, Pck1, Pcolce, Pdia5, Pdlim1,
Pemt, Pfdn1, Pgap6, Phb2, Phpt1, Pigr, Pkdcc, Pklr, Plac8, Plekhb1, Plg, Plpp3, Plrg1, Pc, Pon2, Popdc2, Ppp1r3c, Proc, Prodh2, Prr14, Psmb9, Psmc4, Psme1, Psmg1, Pts,
Pttg1ip, Pxmp2, Pxmp4, Pyroxd2, Rab17, Rarres2, Rbp1, Reln, RGD1565889, Rida, Rnase4, Rnaset2, Rnf7, Rnls, Rpl10, Rpl10a, Rpl29, Rpl32, Rps11, Rps15, Rps19, Rps6, Rps7-ps20, RT1-Da, RT1-DMb,
Sdc2, Sdhb, Sec11a, Sec11c, Selenop, Selenow, Serpina10, Serpina11, Serpina3m, Serpina3n, Serpind1, Serping1, Shmt2, Slc22a7, Slc25a25, Slc25a30, Slc34a2, Slc37a4, Slc39a8, Slc40a1, Slco2b1, Smim7, Smpd1, Snrnp25, Snrpel1,
Son, Sparc, Spp2, Srd5a1, St3gal6, Stac3, Stard10, Sult1a1, SULT1C1, Sumo3, Tm4sf4, Tmbim6, Tmem150a, Tmem176a, Tmem50a, Tmlhe, Tnfrsf9, Tob2, Tram1, Tsc22d1, Tspan12, Ttc13, Txnip, Tyrobp, Ube2l6,
Uqcrh, Urah, Urod, Use1, Vkorc1, Wbp1l, Wdr11, Wfdc2, Zfand6, Zfp36l1

Gene list: Diazepam-710 mg/kg in CMC-Rat-Liver-1d
